# CCNL1

Organism: Homo sapiens
Source: CM4AI KOLF21J CRISPRi Gene Perturbation Atlas, Harmonizome

Up-regulated genes (238):
ABRA, ACRBP, ADAM17, ADGRA1, ADIPOR1, AKNA, ALLC, ANGPTL8, ANXA10, APPBP2, ARR3, ARRDC2, ARSF, ASIC3, ATP1A4, ATPAF1, B3GNT8, BIRC3, BNC1, BOLL, C15orf62, C19orf67, C20orf204, C5AR2, C8A,
CARD6, CAVIN2, CCDC177, CCDC42, CCL2, CCR9, CD53, CD8B2, CER1, CHAT, CIMIP7, CLCNKA, CLDN22, CLEC4D, CLEC5A, CLXN, CMTM2, COBL, COL15A1, CPA4, CWH43, CXCL16, CYP1A1, CYP2C19, CYSLTR1,
DCAF13, DCDC2B, DDC, DERPC, DPP10, DTHD1, DYTN, EDDM3B, EGR2, EMCN, EPN2, ERFL, FAAP100, FAM151B, FAM153A, FAM156B, FAM220A, FAM25C, FGF11, FGF21, FGF6, FGF9, FTO, GALNT10, GBP4,
GBX2, GCOM1, GIMAP8, GLUD2, GOLGA8J, GOLGA8R, GRM6, GSG1L2, GSTA1, GSTT2, HABP2, HAVCR1, HEPHL1, HLA-DQA2, HLA-DRB5, IDI2, IFNK, IGHMBP2, IGSF23, IL16, IL6, INTU, IQGAP1, IRX4, ISM2,
ITK, KCNA7, KCNG2, KCNK7, KCNK9, KCNN4, KIF24, KRTAP13-4, LGALS4, LHB, LRRC55, LTK, LY6L, LYPD5, MAEL, MAGED4, MAPK8, MC5R, MCOLN3, MDFIC2, MEFV, MEGF6, MINDY4B, MISP, MLLT3,
MMP10, MS4A6E, MT4, MTNR1B, MYZAP, NCAPG, NEK3, NFE2, NKX6-2, NNAT, NPAS4, NPIPB15, NRAP, NRN1, NRROS, NUPR1, OFD1, OR5P3, OTUD5, OXER1, PAGE2B, PAPOLB, PAQR5, PCDHA3, PCDHAC2,
PDIA5, PGAM5, PHF24, PLA2G12B, PLA2G2C, PLCH2, POU3F2, POU6F2, PRR15L, PRR35, PRSS36, PSMC5, PSTPIP2, PTGER1, RAB44, RABL3, RBM11, RNASE9, RNF17, RNF39, RNF40, ROPN1, ROPN1L, RS1, S100A3,
SAA4, SCG3, SDSL, SEMG1, SHISA5, SIGLEC11, SLC12A3, SLC28A2, SLC44A4, SMIM22, SMIM45, SOX18, SP7, SPATA31H1, SPATA9, SPDYE16, SPEM1, SPHKAP, SRD5A2, SRI, STARD3NL, STARD6, STING1, STOML1, STOML3,
STS, STYXL1, SUPT5H, SYCP2, TBC1D26, TBX1, TDO2, TEKT5, TEKTL1, TEX13C, THBD, TMEM121, TMEM151A, TMPRSS11A, TNFRSF9, TNNI2, TNNT3, TPPP, TRIM50, TRRAP, TSPAN1, TSPAN19, TTC38, TTC9B, TYR,
UBE2U, UBXN10, UCP1, UPK3BL2, USP48, VARS2, VMO1, VSTM2A, WDR37, WDR87, ZC3H12D, ZEB2, ZNF714
